Organism: Homo sapiens
Source: Harmonizome dataset NIBR DRUG-seq U2OS MoA Box Gene Expression Profiles
Set type: drug perturbation
Association: gene-drug perturbation associations by differential expression of gene following drug perturbation
Measurement: gene expression by RNA-seq

Decreased expression (2):
- ZSCAN2 (zinc finger and SCAN domain containing 2)
- SNX1 (sorting nexin 1)

Gene set: BE-66-GV20_10uM
Dose=10uM, Pipamperone, 5-HT2 Antagonists;Dopamine D2 Antagonists targeting HTR1E, HTR1F (Novartis, 4830)
Link: https://pubchem.ncbi.nlm.nih.gov/compound/4830
